Organism: Homo sapiens
Source: CM4AI KOLF21J CRISPRi Gene Perturbation Atlas, Harmonizome

Up-regulated genes (253):
ABCA8, ACADS, ACTR5, ADGB, ADRA1B, AHSA1, AKR1B15, ALDH1L2, ALDH3B2, AMELX, AMMECR1, ANGPTL3, ANGPTL6, ANGPTL8, ANKRD2, ANO7, APOA2, AQP6, AQP7, ARHGAP1, ARL3, ASB15, ATRNL1, BCL2A1, BEST3,
BHMT2, BIRC3, BMP5, BRAF, BRPF3, BSND, BTK, BTRC, C19orf85, C1orf105, C7orf57, CA10, CAMK2B, CAPZA1, CCDC177, CCDC9B, CCL5, CDC20B, CDH5, CDIN1, CDKAL1, CELA3A, CEP55, CES2, CFAP157,
CHAD, CHMP1A, CHRFAM7A, CHRNB4, CIBAR2, CIMIP7, CLEC1A, CNGB1, CNKSR3, COL6A5, COMP, COPS4, CRYBB3, CSDC2, CSRNP1, CSRP3, CTRC, CYP7A1, DDX53, DENND4B, DHH, DMTN, DYNAP, EFL1, EHF,
EIF3CL, EIF3J, EIF4E3, EXOC3, EXOC3L4, FABP9, FAM167B, FBLIM1, FGF6, FGF7, FLRT3, FMR1NB, FSD1, GABRR2, GCSAM, GDF6, GDF7, GDPD4, GIPC3, GJB5, GLTP, GML, GOLGA6B, GOLGA8N, GPR19,
GPSM2, GRAMD1B, GRIN2A, GSC, GSC2, GYG1, H3C13, HBA1, HBG2, HES7, HIVEP1, HMCN2, HMGB4, HMGCLL1, HMX1, HORMAD1, HSPA6, HTRA4, ICAM2, IFIT1, IL27, IL5RA, IMPG1, INSYN1, IQCK,
ITGAD, KAZALD1, KCNMB1, KHDC1L, KIF26A, KLF1, KLHL41, KLHL6, KNCN, LHX5, LRRC15, LRRC74A, LRRIQ4, LTF, MAEL, MAP1LC3C, MCAM, MEN1, MNDA, MNX1, MPIG6B, MS4A10, MSMP, NBPF12, NCF1,
NPM3, NRN1, NRROS, NTRK1, OR10G3, OR10G4, OR13A1, OR1R1, OR2B6, OR2L2, OR51I2, OR6F1, OSTN, PCDHGA1, PGAM4, PHACTR2, PLA2G4D, PLA2G4E, PLCG2, PLEKHS1, PLXNB3, PNKD, POLR1A, PPDPFL, PRAM1,
PRDX2, PRPH, PRR22, PTP4A1, PTPRH, REG1A, RFC3, RFX8, RIIAD1, RPL3L, RPLP1, S100A14, SACM1L, SBK3, SCAPER, SCLT1, SCRT1, SFXN3, SIRAL2, SIRT5, SIX2, SLC11A1, SLC17A6, SLC22A11, SLC22A23,
SLC24A3, SLC28A2, SLC29A1, SLC34A3, SLC36A2, SLC45A2, SLU7, SMAP1, SMIM47, SPEF1, SPINT3, SPMIP3, SPMIP7, SPOCK2, STMND1, SUGP1, SUPT20HL1, SYN3, SYNJ2BP, TAS2R13, TAS2R5, TBATA, TBC1D21, TBX18, TBX3,
TBXT, TECRL, TEX11, TM4SF4, TMED1, TMEM156, TMEM198, TMEM207, TMEM62, TNS4, TRPC6, TRPV5, TSPAN16, TUG1, UGT2B7, UQCC5, USP50, VCF2, VWA5B2, WT1, YME1L1, ZC3H12D, ZDHHC21, ZMYND10, ZNF471,
ZNF575, ZNF639, ZNF787

Silenced gene: SMCR8
